Set: GSE165647_5_v_1_cry2_mouse
Species: Mus musculus (genes given as human orthologs)
Database: Harmonizome dataset RummaGEO Gene Perturbation Signatures
Description: sample empty vector control high density âx80x93 biological replicate mefs /variation stable overexpression c myc 500 cells/well mouse embryonic fibroblasts vs sample cry2 d325h low density âx80x93 biological replicate mefs /variation stable overexpression c myc 150 cells/well mouse embryonic fibroblasts (RummaGEO, )
Study: GSE165647
Link: https://rummageo.com/term-search?q=GSE165647
Set type: gene perturbation
Association: gene-gene perturbation associations by differential expression of genes across RNA-seq samples from NCBI GEO
Measurement: gene expression by RNA-seq

Increased expression (509):
PMEPA1, ADAMTS7, TGFBR3L, LCAT, MYLK, EDEM1, LPP, RAB11FIP5, MRAS, LIAT1, CASK, OR51F1, SLC4A9, RUNX1, ULK3, NARF, ZRANB1, RCCD1, BTBD7, DHX57, IFIH1, FILIP1L, ZBTB37, ZFYVE26, SEC16B,
NACAD, TPM4, PLB1, UGT8, ATXN1L, ANKIB1, HPX, FIGN, SLC12A2, PIEZO2, FGD3, RUFY2, VSIG10L, PAFAH1B1, CARMIL1, JAK2, EDAR, NCAM1, GLI2, PHAF1, PPFIBP1, NPC1, EFR3A, KIF5C, RBM5,
CARMIL3, ARHGAP32, EPB41L2, SHANK1, BMPR2, CTTNBP2NL, PSTPIP2, STARD9, PDGFRL, ITGB3, PLPP5, COBL, MEGF9, SOCS2, VCAN, SLC7A2, ZHX2, MINAR1, AMOT, ARMCX1, RB1CC1, ZNF25, TENM3, FAM193A, APP,
MSRB3, TMEM44, STBD1, HELZ2, LRRC8E, MRTFB, DNAJC1, HMCN1, SKIL, PREPL, ITGB1, KRAS, HAUS8, CPEB4, SLC25A25, CREB3L2, KLHL20, MATCAP1, FRMD7, AKAP11, RBM20, MFAP3, BTN1A1, CCDC27, PLAGL1,
MON2, PALLD, FAM237B, NUFIP2, NDRG4, ATF3, SH3D19, CERS6, DAB2, DTX3L, COL17A1, FSTL1, SCFD1, ITCH, DGCR8, KMT5C, ZNF827, DACT1, WSCD2, PTBP3, ST3GAL5, EXT1, LAMC1, SRPK3, GABBR1,
AGL, CPA1, REEP3, KDELR2, FNIP1, RIOK3, COLGALT1, RIGI, FBN1, GMPPB, GPCPD1, CYP39A1, CLINT1, SHPRH, TNS2, APPL1, EGLN1, PLPPR5, SLC38A9, PPP1R9A, PDE3A, DSEL, FNDC3B, UBA6, ADH1C,
DKK3, ZFR, CCDC167, SLC9D1, AAK1, PPP1R12A, PYGO1, DLGAP1, PLSCR2, ABCA9, GRAMD2B, EXOC3L4, MEST, COPA, PLEKHN1, ANXA6, CXCL16, PTDSS1, PRKAB2, PRDM2, NPAS2, PKD1, MORC2, EHBP1, OBSL1,
TBX15, ACVR2A, CEP170, SCN1A, LYSMD3, EVI5L, SYNM, NRK, PAQR8, PLEKHG1, IL17RD, RAB5A, AMIGO2, BBOX1, FAM171B, ATF7, GAB1, PDXDC1, TMEM168, ZFP57, ADAMTSL1, TOR1AIP1, KCNK6, MACO1, ZIC5,
SERTAD2, RRBP1, TLR6, NUAK1, SARAF, DQX1, SUN2, CHD6, PLK2, KIAA0513, APBB2, RBPMS2, SREBF2, RAPGEF2, CEMIP2, SOS1, NBEAL1, KIAA0408, F9, ZFX, LRP1, TNRC18, LRRK1, MAFB, FHIP1A,
CCN2, TUBA1A, KIF3C, RNF38, ZBTB10, AFF4, GPR155, ELF1, UBE4B, SVEP1, SYT11, SLC44A1, STOML3, TRAM2, KIF1C-AS1, SPRYD3, SEC23A, CCN1, ARHGAP31, MSANTD2, GXYLT2, ZNF329, ATP6V1B2, IGFBP3, CALU,
TAOK2, ZFP90, FYN, IRF9, TP53INP2, WSB1, UST, DEPP1, EPM2AIP1, LOC124904660, ZNF280B, LRP6, HERC6, TLK2, ZFTA, ANKRD12, CYP26B1, ANKRD50, ANKRD42, FLNA, PGAP1, GPC2, KIDINS220, LRCH2, AKT3,
RFX8, POGZ, ESRRG, ZMYM2, ABCC6, PCMTD1, CCDC68, LZTS3, ARMCX3, HNRNPUL2, STIM1, TSHZ3, CACHD1, DYNC1I2, SEC16A, ADGRL2, CCDC102A, SLC30A2, SEMA3A, BCAR3, AGRN, RAB23, PDE8A, CD3D, SUPT20H,
PPP1R3B, HECTD2, GPR153, EYA4, NUDT17, VPS9D1, FAM219A, ARHGAP33, RGS7BP, PPP4R2, NEO1, ARHGEF10, LATS1, SPTY2D1, ADGRF1, STAT2, USP32, PLEKHG3, AVIL, PLD2, COPB2, DGKH, CLOCK, EMILIN3, ARMCX6,
TMEM170A, ACVR1, PLXDC1, LRRC4B, CCBE1, CCDC42, KIF6, PCYT1A, PHF3, EIF2AK3, TNNT3, IFIT2, ZBTB7C, LRP12, PCF11, TMEM45A, CLCA1, NREP, ARID4B, TUBB2A, WDR54, KDM5A, KLF7, CCDC159, SYNE1,
JAM2, PLET1, SOX8, STON1, TTPA, ANKRD35, NOTCH2, SLC25A27, CCDC186, TNMD, KIAA1671, KDM7A, TMTC2, TMEM165, ACTG1, PKN2, RASSF5, TNR, GPR17, DCTN6, RIMKLB, CCDC175, CPSF7, TRADD, ADAMTS17,
SIN3B, STT3A, CD34, LRRC8C, ZNF451, SIX4, MAP4, IFNE, VEZF1, ZNF791, ZNF821, ATP7B, SPECC1L, JDP2, GOLGA5, ZBTB20, PARP9, CCDC62, EPHA5, GLS, DNAJB13, COL1A2, ACBD5, SLCO3A1, TMEM67,
PIK3CD, GRIN2D, P4HA2, C3orf70, TNFRSF13C, PJVK, MYH10, MACROH2A2, CMKLR1, BBS4, ZC4H2, ZUP1, SERTAD4, ATXN1, ARHGEF19, RDH11, PARP14, SLC7A10, CYP4V2, SPON2, SERINC1, CTSC, CRACD, INSR, CRAMP1,
FAT4, IST1, SMOC2, EPM2A, GJD3, G6PC2, OXR1, USP49, TRIM56, PLOD1, UNC45A, INAVA, RICTOR, LYST, MOSPD2, LDLRAD4, SCAI, CALHM5, ZC3H11A, TCAF1, LCORL, DOP1B, HSF4, MTUS1, MIER3,
SEPTIN5, TOM1, ZBTB5, CCNL2, RFTN2, ZFP62, ZNF597, FCHSD1, MYADM, RAB38, MYO1E, VASH2, LPAR4, LPCAT2, HYCC2, IGF1, TGFB2, PLEKHA1, CRY2, HEATR5A, YTHDC1, CDKL5, SLC1A3, CNN3, FSD1L,
SUCO, NR4A3, FBN2, RLIM, FOXN3, FKBP1B, JUP, KLF13, MYH9, INTS6L, CD83, QKI, ETV3, DSTYK, GRB10, ARHGEF6, ZNFX1, ARHGEF40, FEM1C, IRS1, MX1, MPP2, LETM2, KANSL1L, TBC1D23,
SHISA2, SLC14A2, BICC1, DEFB124, HAPLN1, SH3BP4, PARP8, SOBP, LGALS9

Decreased expression (702):
AAR2, ABCB8, ABCC9, ABHD15, ABHD6, ACAA2, ACAD9, ACAP2, ACO2, ACP1, ACSF3, ACY3, ADH5, ADI1, ADPGK, ADRB1, ADSL, AGGF1, AIMP1, AKR1B1, ALDH16A1, ALDH9A1, ANXA2, AP3S2, APEX1,
APLP2, ARF6, ARHGAP9, ARHGDIB, ARL5A, ARL9, ARPC1B, ASB13, ASIC4, ATAD1, ATF6B, ATOX1, ATP23, ATP5F1A, ATP5F1B, ATP5F1C, ATP5MC1, ATP5MC3, ATP5PB, ATP5PF, ATP6V1C1, ATPAF2, AURKAIP1, B9D1, BAIAP2,
BBC3, BBS12, BCR, BCS1L, BOLA1, BOLA2B, BTF3, BTG2, BUD23, C11orf98, C13orf42, C1orf116, C1QBP, C7orf25, C9orf40, C9orf78, CA12, CALN1, CCS, CCT2, CCT4, CCT5, CCT7, CCT8, CD320,
CDC40, CDCA7, CDCA7L, CDH26, CDK4, CDK9, CELA1, CELF4, CENPS, CENPX, CEP85, CHCHD2, CHCHD3, CHLSN, CHP1, CHRAC1, CHST1, CHST13, CINP, CISD1, CISD3, CLNS1A, CLPP, CLUH, CNBP,
CNIH4, CNOT10, COA3, COA5, COL18A1, COMMD4, COPS7A, COQ2, COQ4, COX15, COX5B, COX7A2, COX7B, COX8A, CPSF3, CPT2, CS, CTC1, CTH, CUTC, CYB5A, CYC1, DCAF4, DCPS, DCTN3,
DCTPP1, DDX39B, DDX54, DDX56, DENR, DES, DESI1, DET1, DHX16, DHX30, DHX32, DLST, DNAAF10, DNAJA3, DNAJC15, DOHH, DPF1, DPH5, DPY30, DR1, DRG1, DSC3, DTD1, DYNC2I2, DYNLL2,
ECD, ECI1, EDNRA, EED, EEF1A1, EEF1AKMT1, EEF1B2, EEF1D, EEF1G, EEF2, EIF2B1, EIF2B3, EIF2S2, EIF2S3, EIF3I, EIF3L, EIF4A1, EIF4A3, EIF4E, EIPR1, ELP2, EMC4, EMG1, EMILIN2, EML3,
EMP3, ENTPD6, EPOP, ESRRA, ETFB, ETV1, ETV5, EXOSC7, FABP4, FAH, FAM174A, FARSB, FBF1, FBL, FBXL6, FBXO22, FCMR, FDXR, FEM1A, FH, FIBP, FITM2, FKBP4, FKBP5, FNDC10,
FOXRED1, FRAT2, FTH1, FXN, FZR1, G3BP1, GADD45GIP1, GALK1, GALNT1, GAREM2, GATC, GCAT, GFER, GGTA1, GLOD4, GLRX5, GLUD1, GNAT2, GNMT, GOLM1, GPD1L, GPN3, GPR87, GPRC5B, GRK2,
GSTO1, GTF2H3, GTF2H5, GUK1, H2AJ, H2AX, HADHA, HAGH, HAO1, HASPIN, HAT1, HAX1, HCAR1, HCAR2, HDAC3, HDAC6, HDHD2, HEXIM1, HGH1, HIBADH, HMBS, HNRNPC, HP, HPDL, HRCT1,
HSD17B8, HSPA12A, HTR7, HTRA2, IARS2, IBA57, IDH3G, IL6R, IMP3, IMPDH2, INTS9, IPO4, ISG20L2, ISY1, ITGAD, ITIH2, IVD, JADE3, JAGN1, JOSD2, JPT1, KAT2A, KCNAB1, KCNK5, KDM2B,
KHDRBS1, KMT5A, KTI12, LACTB2, LAP3, LDAH, LDHA, LGALS3, LHFPL1, LONP1, LRG1, LRRC47, LRRC8D, LRWD1, LSM3, LTB4R2, LTBR, LTC4S, LYPD5, LYRM7, LYSMD2, MALSU1, MAP2K3, MAP3K6, MAP4K1,
MAPKAPK3, MAPRE2, MAX, MCAT, MCMBP, MCRIP2, MDGA2, MDH2, MEMO1, METTL5, METTL9, MGMT, MGST3, MINDY4, MITD1, MMACHC, MMRN2, MMS19, MPP1, MRPL10, MRPL11, MRPL12, MRPL15, MRPL16, MRPL17,
MRPL19, MRPL21, MRPL3, MRPL32, MRPL36, MRPL41, MRPL44, MRPL49, MRPL50, MRPL51, MRPL52, MRPL54, MRPL9, MRPS14, MRPS2, MRPS22, MRPS23, MRPS24, MRPS26, MRPS27, MRPS33, MRPS34, MRPS7, MSTO1, MTAP,
MTCH2, MTX2, MYCBP, NAA10, NACA, NADK, NAP1L1, NARS2, NCDN, NDUFA10, NDUFA8, NDUFAB1, NDUFAF7, NDUFC2, NDUFS2, NDUFS8, NDUFV1, NDUFV2, NELFCD, NFS1, NIFK, NIPSNAP1, NKAP, NLE1, NMD3,
NOA1, NOC2L, NOC4L, NOL12, NOL6, NONO, NOP14, NOP16, NPM3, NPY4R, NQO2, NRG3, NUDC, NUDT15, NUDT2, NUDT3, NUDT9, NUP43, NXT2, OMP, OPA3, OR52R1, ORC3, ORC5, OTULIN,
OXNAD1, P2RY6, PABIR2, PABPC1, PACSIN2, PAK4, PAQR5, PARL, PCCA, PCDHA9, PCK2, PCSK4, PCTP, PDE4B, PDHB, PDHX, PDK1, PDXP, PEBP1, PELI2, PES1, PEX11A, PFDN2, PFKL, PGAM1,
PGK1, PGS1, PHB1, PHB2, PIM3, PIN1, PIP4P2, PITPNM1, PITRM1, PKM, PKNOX1, PLEKHM1, PLIN4, PM20D2, PMPCA, PMPCB, PNPO, POLA2, POLDIP2, POLR1C, POLR1E, POLR2E, POLR2F, POLR2H, POLR2J,
POLR3C, POLRMT, POMT1, POP7, PPARD, PPARG, PPIA, PPIF, PPIL1, PPIL3, PPP1R8, PPP4C, PPTC7, PRDX1, PRDX3, PREB, PRELID1, PRKRIP1, PRMT1, PRMT5, PROX1, PRPF19, PRPS1, PRR32, PSMA1,
PSMA2, PSMA3, PSMB7, PSMD3, PSMG2, PTCD2, PTER, PTGES2, PTGIR, PTGR3, PTPA, PTRH2, PUS1, PUS7, PUSL1, PYCR2, PYCR3, QARS1, QDPR, RAB14, RABEPK, RAE1, RALGDS, RANBP3, RARS2,
RBM11, RCAN1, RCC1L, RETSAT, RFC2, RFK, RFX2, RFX5, RGS10, RHOD, RIBC1, RNF180, RNF187, RPA3, RPAP2, RPIA, RPL15, RPL27, RPL29, RPL3, RPL36AL, RPL4, RPL6, RPL7A, RPL7L1,
RPL8, RPP14, RPRD1B, RPS2, RPS3, RPS3A, RPS6, RPS9, RPUSD4, RRP1B, RRP7A, RRS1, RSL1D1, RSL24D1, RTCA, RUMY1, RUSF1, RUVBL1, RUVBL2, SAC3D1, SAE1, SAMHD1, SCO2, SCP2, SCRN2,
SDAD1, SDE2, SDHD, SEMA4A, SERPINA7, SF3B2, SFXN2, SH2B3, SHMT1, SHMT2, SHQ1, SIVA1, SKIC8, SLC12A7, SLC16A1, SLC25A10, SLC25A11, SLC25A21, SLC25A3, SLC35A4, SLC35G1, SLC37A4, SLC43A2, SLC5A7, SLC68A1,
SLC6A1, SLC6A15, SLC7A4, SLCO2A1, SMIM20, SMOX, SMYD5, SNAI1, SNCG, SNRNP40, SNRPA, SNRPD2, SNRPG, SNRPN, SNU13, SOD1, SOD2, SOX2, SPPL2B, SPRYD4, SPRYD7, SRP72, SSBP4, ST3GAL4, ST6GALNAC4,
ST6GALNAC5, STARD7, STXBP6, SUB1, SUCLG1, SUCLG2, SUDS3, SUPV3L1, SUV39H1, SYNDIG1, TACO1, TACR1, TBC1D1, TBC1D22A, TCF7, TDP1, TDRD7, TEX2, TFAP4, TFPI, TGFBRAP1, THOC3, THOP1, TIMCC, TIMM10,
TIMM17A, TIMM21, TIMM9, TKT, TLR8, TMA7, TMBIM4, TMED5, TMEM185A, TMEM185B, TMEM186, TMEM266, TNFAIP2, TNFRSF1A, TNFSF11, TOMM34, TOMM40, TOMM5, TOP1MT, TOR4A, TPRG1, TPRKB, TREX1, TRIM28, TRMT11,
TRUB2, TSEN15, TSEN2, TST, TTC4, TTC7A, TTLL12, TUBA1B, TUBA8, TUFM, TWNK, TXN, TXN2, TXNDC17, TXNL1, TXNRD2, U2AF2, UBA2, UBE2L3, UBE2O, UBE2Q1, UBE2R2, UBTD1, UCK2, UFSP1,
UMPS, UQCC1, UQCRC1, UQCRC2, UQCRFS1, USP39, VAV2, VDAC2, VIM, VPS41, VRK2, VSTM2A, WDR18, WDR46, WDR73, WDR82, XKR8, XRCC6, YARS2, YDJC, YEATS4, ZMYND19, ZNF213, ZNF566, ZNF706,
ZNHIT3, ZWINT
